# CPC014 A549 6H-s1017-10.0

Organism: Homo sapiens
Source: Enrichr library LINCS L1000 Chem Pert
Set type: genes differentially expressed after treatment with a drug or compound
Resource: https://clue.io/

Up-regulated or higher (52):
IL16 CHRDL1 POLD4 CLCN7 DSG2 CCN2 NPR2 TJAP1 DNAH3 EFCAB11 ATN1 ATP2A3 CBFA2T2 EPAS1 CCDC91 CDK4 NOC2L KBTBD2 EAF2 EP400 INTS9 ABL1 MARS1 NAXD TAPBPL
FRMPD1 CA12 PTGDR NOTCH1 NOLC1 DNAJC6 IGHM BATF PTPRF FPGS LHX1 B9D1 ZNF329 CDC14A XK ARHGAP28 LSM14A BNIP3L ARHGAP12 PTK2B ADGRE5 IDUA ARSD GTF2E2 NRIP3
KERA RTN3

Down-regulated or lower (33):
ATP2C1, ADCY2, DHRS2, XBP1, SLC5A6, CCDC15, AURKA, AP1M2, ADAM3A, CARMIL1, LINC01565, CHMP1B, FAM149B1, MTCL1, CD40, SH3BP5, EHMT1, AQP1, CLSTN1, CNPY2, FAM153A, ARHGAP25, CCL5, HLA-DMA, F11R,
ARID5B, CAPN10, PXN, BHLHE40, ACSBG1, CLDN7, FMO2, ALX3
